CPC012 HT29 6H-BRD-K62169556-10.0
Homo sapiens, Enrichr library LINCS L1000 Chem Pert

Set type: genes differentially expressed after treatment with a drug or compound
Resource: https://clue.io/

Up-regulated or higher (15):
ADCY2, ADH5, ARHGAP28, ATP6V1E1, BATF, CA12, CBFA2T2, CROCC, CTF1, DLGAP4, DSG2, NAXD, P4HA2, RBM15B, SLC27A3

Down-regulated or lower (7):
NR3C1, HTR5A, PWP1, ITGA2B, OLFML2B, LETM1, L1CAM
